Organism: Rattus norvegicus
Source: Enrichr library DrugMatrix
Set type: genes differentially expressed in rat or human cells and tissues after a compound
Resource: https://ntp.niehs.nih.gov/drugmatrix/

Up-regulated or higher (308):
A2m, Abcb11, Acaa2, Acat1, Actl6a, Auh, Ahcy, Ak2, Akr1a1, Akr1c14, Alas1, Aldh3a2, Amigo3, Ammecr1l, Anapc11, Apoa1, Apoa2, Arf4, Arl6ip5, Atp5f1a, Atp5mc1, Atp6v0b, Azgp1, Babam2, Bag3,
Bckdhb, Bet1, Bkgd, Bnip3l, Bola1, Bola3, Bsg, C18h18orf32, C5h1orf174, Ccl6, Cd302, Cdc50a, Cfap20, Chchd3, Churc1, Ciao2a, Ciao2b, Cks1b, Clk4, Cmbl, Commd6, Copa, Copb2, Cope, Cops4,
Cops6, Cops9, Cox7a2l, Cox7b, Cpt1a, Cpt2, Creld2, Cyb5a, Cycs, Cyp2c22, Cyp2c6, Cyp3a18, Cyp3a23-3a1, Cyp7a1, Dcxr, Ddx1, Decr1, Dlat, Dnaja2, Dnajc15, Uox, Dnpep, Dohh, Dpm2, Dusp11,
Ebpl, Echdc2, Eef2, Eif2s1, Eif2s2, Eif4a1, Eif5, Emc6, Esd, Etf1, Ethe1, Exosc5, Fabp7, Fbxw5, Fcna, Fkbp11, G0s2, G3bp2, Gamt, Gars1, Gckr, Gdi2, Gemin6, Glyatl2, Gmppa,
Gnpnat1, Golga7, Grpel1, Gsta2, Gys2, Hacl1, Hadh, Herpud1, HIAT1, Hikeshi, Hprt1, HSD3B, Hspa5, Hspa8, Hspb8, Hspe1, Insig2, Jagn1, Kdelr2, Kgd4, Khk, Lactb2, Lamp1, Lamtor2, Ldhal1,
LOC679725, Lsm14a, Ltap1, Lypla1, Mal2, Manba, Manf, Marchf6, Mbl1, Mcee, Med21, Mfsd2a, Mgat2, Micos10, Minpp1, Mogs, Mrpl11, Mrpl15, Mrpl16, Mrpl18, Mrpl28, Mrpl32, Mrpl53, Mrpl9, Mrps14,
Mrps23, Mrps25, Mrps33, Mrps35, Mrps7, Msrb1, Mtch2, Nae1, Naxd, Ndufa5, Ndufb5, Ndufb8, Ndufv2, Nedd8, Nek7, Cbfb, Nherf1, Nlgn2, Nme2, Nploc4, Nr1h4, Nr1i2, Nubp1, Nxt1, Oas1k,
Orm1, Pacc1, Park7, Pcbp1, Pdcd6, Pdia4, Pemt, Pfdn1, Pfkfb1, Pgcka1, Pgrmc1, Phb2, Phpt1, Plpp5, Pnpla2, Pold4, Polg2, Polr2i, Pon1, Pop5, Ppa1, Ppcs, Prdx4, Prkar2a, Prmt2ip,
Psma1, Psma2, Psma4, Psma5, Psma6, Psmb3, Psmb7, Psmc2, Psmc4, Psmd12, Psmd13, Psmd3, Psmd4, Psmd5, Psmd6, Psph, Ptpn21, Pxmp4, Rab11a, Rab5if, Ran, Rarres2, Rbis, Rcl1, Rexo2,
RGD1561181, RGD1563521, Rnf7, Rpl10, Rpl10a, Rpl12, Rpl23, Rpl29, Rpl32, Rpl39, Rpl6, Rps10, Rps11, Rps15, Rps17, Rps19, Rps20, Rps6, Rpsa, Sar1b, Sdf2l1, Sdhb, Sec11c, Sec22b, Sec23b,
Selenof, Selenow, Sephs2, Serp1, Serpina10, Serpina3n, Skic8, Slc37a4, Slc46a1, Smim14, Snrnp25, Snrnp27, Snrpb, Srm, Ssr2, Ssr3, Stbd1, Stx18, Sult1e1, Sult2a1, Tbca, Tcp1, Tfam, Tfrc, Thap3,
Timm10, Timm10b, Timm13, Timm8a1, Tmed2, Tmed9, Tmem14c, Tmem205, Tmem223, Tmem248, Tmem256, Trappc13, Trir, Tsku, Ttc1, Ttn, Tubb4b, Txndc15, Tyrobp, Uba2, Ube2b, Ubl3, UGT1A6, Uqcc2, Use1,
Uso1, Uxt, Washc3, Wfdc2, Yipf1, Yipf5, Yrdc, Zfp354a

Down-regulated or lower (292):
Aadat, Abcc6, Abhd14b, Acly, Acox1, Acp2, Acsl1, Acsl4, Acss2, Adh1c, Adhfe1, Adtrp, Agl, Akap4, Akr1d1, Akr7a3, Alad, Alb, Aldh6a1, Amacr, Amfr, Anapc5, Ang, Aox1, Apoa5,
Apoc1, Apoe, Armcx2, Tat, Atp5mc2, Atp5pb, Atp6ap2, Avpr1a, Baat, Bach1, Banf1, Bri3, Bzw1, C13h1orf115, C1qbp, C1s, C2, C3, C4bpa, C4bpb, C9, Ca3, Calm2, Carhsp1, Cavin3,
Cd14, Cd1d1, Cdc42, Cdh1, Cdip1, Cdo1, Cela1, Ces1c, Cfi, Chdh, Chpt1, Cideb, Clp1, Clpx, Clu, Cnn3, Coa5, Col18a1, Comt, Cp, Cpb2, Cpq, Cr1l, Creg1, Crot,
Cth, Ctsc, Cxcl12, Cxxc5, Cyp1a2, Cyp2c11, Cyp2e1, Cyp2f4, Cyp4f6, Cyp51, Ddc, Ddx6, Depp1, Dgat2, Dhrs1, Dpp4, Ebp, Echdc1, Echs1, Eef1b2, Egfr, Ehhadh, Ei24, Enpep, Enpp3,
Ephx1, F10, Fabp1, Fads1, Fads2, Fasn, Fdft1, Fetub, Fgb, Fh, Fmo1, Fmo5, Ftcd, Fth1, Furin, Gbe1, Gc, Gjb1, Gk, Gldc, Glul, Gne, Gnmt, Grhpr, Gstm1, Gsta3,
Gucy1b2, Hao2, Helz2, Hmga2, Hmgcs1, Hnrnpk, Hnrnpm, Hrg, Hsbp1, Hsd17b2, Hsd17b6, Icam1, Id2, Idi1, Il33, Ip6k1, Irf2bpl, Itih3, Itih4, Jade1, Kank1, Kat2b, Kcna2, Pnp, Kmo,
Kynu, Lgals8, Lipc, LOC120101643, LOC120102456, Lypla2, Mag, Man1a1, Map2k5, Mat1a, Mgat3, Mgst1, Mpc1, Mrfap1, Mrps5, Msl2, Msmo1, Mst1, Mtarc2, Mtpn, Ndufa3, Ndufs7, Nedd4, Net1, Nfe2l2,
Nfib, Ninj1, Nipsnap1, Nipsnap3a, Nit1, Nit2, Nlrp6, Nptxr, Nrep, Nsdhl, Nt5e, Osgin1, Otc, P4hb, Pah, Pck1, Pdia3, Pdia5, Pecr, Perp, Pigr, Pkdcc, Plg, Plpp3, Pmvk,
Pon2, Popdc2, Prdx1, Prkd3, Prph, Psme2, Psmg1, Pts, Pttg1ip, Pxmp2, Rab38, Rad23b, Rdh7, Reep6, Reln, RGD1309362, RGD1564906, RGD1565157, RGD1565889, Rida, Rmnd5a, Rnase4, Rnf128, Rnls, Rps3a,
Rps8, Sc5d, Scp2, Sdc2, Selenop, Septin9, Serpina3c, Serpina3m, Serpind1, Serping1, Sert1, Shmt2, Slc10a1, Slc19a2, Slc22a18, Slc22a7, Slc25a10, Slc38a3, Slc40a1, Slc6a18, Slco2b1, Smad5, Smpd1, Smpdl3a, Snw1,
Sod1, Sparc, Spcs3, Spp2, Sptbn1, Srd5a1, St3gal6, Stac3, Stard10, Stmp1, Stt3b, Sult1a1, Sumo3, Tacr1, Tent2, Tgm2, Thada, Tm4sf4, Tmbim6, Tmem150a, Tmem176a, Tmem50a, Tprg1l, Tpt1, Tram1,
Tsc22d1, Tspan12, Tst, Ugdh, Ugp2, Upb1, Uqcrh, Vegfa, Vkorc1, Vtn, Wbp1l, Wbp2, Xpo7, Ybx1, Zfp36l1, Znrf1

Gene list: Cyproterone Acetate-2500 mg/kg in CMC-Rat-Liver-0.25d
